SETBP1
Homo sapiens, CM4AI KOLF21J CRISPRi Gene Perturbation Atlas, Harmonizome

Up-regulated genes (245):
C1QTNF1, PXT1, CPA1, CABP4, ANKRD30A, DMBX1, MPZ, CRLF2, TMPRSS4, TPRX1, CPSF4L, IL17D, PRICKLE4, LRRC14, RHCE, CEMP1, SHANK2, SHOX, RAPSN, SYT15, CACNA1F, CX3CL1, GPR52, AKNAD1, CHRNA2,
ATP5MC1, EPS15L1, FAM219A, POTEF, OR7C1, CCDC9B, NPIPA8, H2BW1, TRPM2, UQCC4, TRIM7, CLBA1, C6orf118, GPR171, SORBS2, MYF6, PECAM1, NCR3LG1, ZNF746, ITK, SYCP2, RASEF, FBXO47, AANAT, GLP2R,
PRELP, VPS51, RPEL1, KLHL1, SP140L, TDO2, AAGAB, PGA5, FUT6, GRIN2C, SKP1, TGM1, QNG1, KCNK4, LOC124906892, HES2, RSL24D1, PHACTR3, POPDC2, IRX5, TP63, TEX36, MT1HL1, GPX5, RD3,
SRD5A3, TMEM79, PTPN20, CDK5R2, CFAP276, DHX29, ANKK1, PLIN1, GDF9, RNPEP, ARHGDIB, CLEC9A, GPR61, NPIPA9, FFAR4, SDS, PSD2, TMIGD3, IFIH1, CES4A, GPR35, SEC31B, GAP43, ULBP1, PARP10,
KRT72, LTF, MYCBP, TACSTD2, TBX20, TMPRSS15, DIXDC1, ROPN1, IFIT2, PLCZ1, TOMT, MAB21L2, PDCL3, ARMH2, NKX6-3, XYLT1, CRH, CASS4, CORO2A, OR7D2, HRCT1, DNAJC22, AMTN, MS4A15, KLK12,
TECTB, KCNT1, ANXA10, SFXN4, CLEC1A, BAHCC1, PCDHB5, LIPH, HMGA2, FZD1, CFDP1, NUGGC, NPC1L1, RORC, GSTA1, EDN2, MNAT1, ADPRH, SERPINB8, SH3TC2, PRSS21, HS3ST6, MAN2B2, TGM3, FGD1,
LRRC71, AXIN1, KCNJ9, SLC9A2, MAGEA2B, CCDC154, AKR7L, MS4A12, MYMK, PLIN4, LRRC10B, RHBDD2, ADAMTS14, DCLK3, USH1G, ACP2, IL36R, TDRKH, SIRPB1, FAM43A, RGS21, GRAPL, DEFB106B, TBX10, PFDN1,
SIGLEC11, ERVV-2, SLC22A6, ZGRF1, SMIM35, OR56B2, KLRG1, PCDHB1, CHRDL2, CSMD3, GBA3, ANKRD33, OAS2, H1-8, CMTM5, XPO1, TG, UBAP2, XIRP2, SPAM1, ADAM8, S100A5, CSF3R, CD160, TBXT,
BHLHA9, NSG2, NGB, SLFN12L, CDKN2AIP, HLF, LCN15, LRRFIP1, APOA2, MAG, SLC35A4, METTL9, MSANTD3, INSM1, CPA2, ST18, ADAP1, LORICRIN, TTLL8, OR13H1, CPLX1, AKAP14, MRPS18A, DGCR6, UBXN10,
SCRT1, TMEM144, LIPK, NYAP1, CPLANE2, PHOSPHO1, SLC22A8, SFTPD, KLF5, IL37, TEX55, ACKR1, TTC36, AACS, KCNF1, DNAAF6, CPHXL2, AKR7A3, ENTPD3, TWIST1
